Perturb_7838_KO_AGO1_SRP136692
Homo sapiens, Harmonizome dataset PerturbAtlas Signatures of Differentially Expressed Genes for Gene Perturbations

KO perturbation targeting AGO1 in HeLa cell line (Study accession: SRP136692) (PerturbAtlas)

Set type: gene perturbation
Association: gene-gene perturbation associations by differential expression of gene A following perturbation of gene B
Measurement: gene expression by RNA-seq

Increased expression (100):
CEL IGFL2 FSIP1 PHKA2 NUDT6 ACO1 MED12L SLC25A26 HARS2 IFIT2 UBXN11 STAT1 FKBP15 C11orf68 OASL UQCC6 IFIT3 LOC400499 ERCC1 FGFR1 CIMIP2A HSP90B1 GRPR ZC3HAV1 NOXO1
PEX1 DAZAP2 MATCAP2 RHOBTB2 CFLAR TCP11L1 FZD4 TATDN2 KRT8 NUCLEOLIN MROH1 COA1 VPS9D1 LTO1 IFIH1 TRRAP HSP90AB1 GPRC5A PRICKLE3 MAP4K4 CYP3A5 SEMA4D RSL1D1 TUBB2A STK16
RIGI SZT2 DNAH17 PSORS1C1 PAQR3 IGSF10 DDX31 AHNAK HSPA8 PLCD4 ACTG1 MYG1 CFAP57 TSR2 NDUFC1 RBM25 MRNIP TIMM17B EPHA1 MUC13 OGFRL1 PKD2L2 SH3PXD2A NFKB2 RHD
ADCY9 CEP126 SFT2D3 LIMA1 SRR KIF2A CNNM2 COG8 FLNA WNT2B SPC24 ANKS1B STK3 NNAT ZFC3H1 SNX32 SRRD SEMA6D SBF2 CXCR5 MPRIP BRD9 NUP62 BBS2 BIRC3

Decreased expression (100):
- SRPX2 (sushi repeat containing protein X-linked 2)
- NOC2L (NOC2 like nucleolar associated transcriptional repressor)
- ELP2 (elongator acetyltransferase complex subunit 2)
- MMP24OS (MMP24 opposite strand)
- COG5 (component of oligomeric golgi complex 5)
- SCD (stearoyl-CoA desaturase)
- MDM2 (MDM2 proto-oncogene)
- PM20D1 (peptidase M20 domain containing 1)
- ZNF831 (zinc finger protein 831)
- PANK2 (pantothenate kinase 2)
- KMO (kynurenine 3-monooxygenase)
- PZP (PZP alpha-2-macroglobulin like)
- SRFBP1 (serum response factor binding protein 1)
- TCFL5 (transcription factor like 5)
- DNAJC17 (DnaJ heat shock protein family (Hsp40) member C17)
- DUSP16 (dual specificity phosphatase 16)
- ATP5IF1 (ATP synthase inhibitory factor subunit 1)
- SIK2 (salt inducible kinase 2)
- SMPD3 (sphingomyelin phosphodiesterase 3)
- STK24 (serine/threonine kinase 24)
- TSTD2 (thiosulfate sulfurtransferase like domain containing 2)
- ASS1 (argininosuccinate synthase 1)
- RIOX2 (ribosomal oxygenase 2)
- BBIP1 (BBSome interacting protein 1)
- TRIM24 (tripartite motif containing 24)
- NCBP2L (nuclear cap binding protein subunit 2 like)
- EIF4B (eukaryotic translation initiation factor 4B)
- BBOF1 (basal body orientation factor 1)
- HPD (4-hydroxyphenylpyruvate dioxygenase)
- STAG3 (STAG3 cohesin complex component)
- SESN3 (sestrin 3)
- THEM5 (thioesterase superfamily member 5)
- SMCR8 (SMCR8-C9orf72 complex subunit)
- RIMS1 (regulating synaptic membrane exocytosis 1)
- FMNL1 (formin like 1)
- RCE1 (Ras converting CAAX endopeptidase 1)
- MTERF4 (mitochondrial transcription termination factor 4)
- MCTP1 (multiple C2 and transmembrane domain containing 1)
- FGF7 (fibroblast growth factor 7)
- KAT5 (lysine acetyltransferase 5)
- SAMD14 (sterile alpha motif domain containing 14)
- ZFYVE16 (zinc finger FYVE-type containing 16)
- RANGRF (RAN guanine nucleotide release factor)
- CACTIN (cactin, spliceosome C complex subunit)
- VIPR2 (vasoactive intestinal peptide receptor 2)
- BAIAP2 (BAR/IMD domain containing adaptor protein 2)
- EML2 (EMAP like 2)
- CRYBG3 (crystallin beta-gamma domain containing 3)
- MACROH2A1 (macroH2A.1 histone)
- CCR7 (C-C motif chemokine receptor 7)
- NR1D1 (nuclear receptor subfamily 1 group D member 1)
- NELFCD (negative elongation factor complex member C/D)
- CDON (cell adhesion associated, oncogene regulated)
- EYS (EGF-like photoreceptor maintenance factor)
- PIEZO2 (piezo type mechanosensitive ion channel component 2)
- SCAND1 (SCAN domain containing 1)
- BID (BH3 interacting domain death agonist)
- PCGF3 (polycomb group ring finger 3)
- TGFBR1 (transforming growth factor beta receptor 1)
- ANKS1A (ankyrin repeat and sterile alpha motif domain containing 1A)
- WIPI1 (WD repeat domain, phosphoinositide interacting 1)
- DENND4C (DENN domain containing 4C)
- UFSP2 (UFM1 specific peptidase 2)
- RASD2 (RASD family member 2)
- PEG10 (paternally expressed 10)
- CHAD (chondroadherin)
- PHKG1 (phosphorylase kinase catalytic subunit gamma 1)
- SIX5 (SIX homeobox 5)
- TAF1D (TATA-box binding protein associated factor, RNA polymerase I subunit D)
- MPI (mannose phosphate isomerase)
- C22orf15 (chromosome 22 open reading frame 15)
- TPR (translocated promoter region, nuclear basket protein)
- PPM1N (protein phosphatase, Mg2+/Mn2+ dependent 1N (putative))
- PGF (placental growth factor)
- TAF9B (TATA-box binding protein associated factor 9b)
- BRD7 (bromodomain containing 7)
- NEMF (nuclear export mediator factor)
- CDK4 (cyclin dependent kinase 4)
- TSEN54 (tRNA splicing endonuclease subunit 54)
- ELF3 (E74 like ETS transcription factor 3)
- GGACT (gamma-glutamylamine cyclotransferase)
- DKK3 (dickkopf Wnt signaling pathway inhibitor 3)
- TRABD2B (TraB domain containing 2B)
- TCP1 (t-complex 1)
- MCM3AP (minichromosome maintenance complex component 3 associated protein)
- KCNAB1 (potassium voltage-gated channel subfamily A regulatory beta subunit 1)
- PPP2R1B (protein phosphatase 2 scaffold subunit Abeta)
- GMPPB (GDP-mannose pyrophosphorylase B)
- A2M (alpha-2-macroglobulin)
- PON2 (paraoxonase 2)
- PTP4A1 (protein tyrosine phosphatase 4A1)
- DPF2 (double PHD fingers 2)
- IKBKG (inhibitor of nuclear factor kappa B kinase regulatory subunit gamma)
- TKFC (triokinase and FMN cyclase)
- CSDC2 (cold shock domain containing C2)
- KBTBD4 (kelch repeat and BTB domain containing 4)
- TSSK3 (testis specific serine kinase 3)
- KRT23 (keratin 23)
- SPTB (spectrin beta, erythrocytic)
- GALNT2 (polypeptide N-acetylgalactosaminyltransferase 2)
